Set: BRD-K75840180
Species: Homo sapiens
Database: Harmonizome dataset LINCS L1000 CMAP Chemical Perturbation Consensus Signatures
Set type: small molecule perturbation
Association: gene-small molecule associations by differential expression of gene following small molecule perturbation
Measurement: gene expression by L1000 assay

Increased expression (306):
MYH15, DNTT, ALDH4A1, NVL, FRS3, ONECUT1, KCNJ1, NOX4, RAG2, SLC12A1, NELL1, LILRA2, ESM1, CNPY3, FANCI, DUSP22, SOCS2, LIPC, GCGR, C3orf52, BTBD7, SPRYD7, KHDRBS3, RAG1, VPREB1,
MYH8, DSCAM, CCL16, SLC35D1, CPN2, GALR1, CDH16, NIN, PRKAA2, ERG, SYN3, SHB, PPCDC, BRCA1, TUBBP5, SLC34A1, TTC1, KBTBD11, PAH, MLH3, IFFO1, NEK4, RASGRP2, ZNF155, POLR3B,
DHFR, ZNF257, MRPS11, TM7SF3, BRCA2, CLDN14, KCNJ8, GATA6, TAF4, SSTR1, KLK3, HOXB8, ADGRB3, TREM1, KLF12, DET1, PNLIP, XRCC3, CWH43, STOML1, CCDC198, NRGN, CELA3B, SBNO1, CD79B,
ABCC9, G6PC1, VPREB3, CLPB, HOXD10, CSF3R, MAL, TOR1A, SCAPER, CCND1, SPARC, FAM186A, NPY, SNAP91, CAMK4, FCN1, TSPAN2, KRR1, DIRAS3, DHFRP3, ADM, TFEB, AMOT, RABIF, TNFSF4,
FTCD, E2F8, DDC, ASGR1, SETD3, CELA2A, ART4, MST1, CIAO3, C2orf42, PRMT2IP, LIN7A, CCAR2, ZNF668, PPY, TAS2R9, BMP15, TNFRSF10D, CINP, APOBEC2, TMEM115, PROX1, ELOA2, TNFSF13B, ANKRD7,
RAB3B, CANT1, CDH10, DLGAP2, SHROOM2, RDH11, DRD4, RAB11FIP3, CPA1, PKD1L1-AS1, SLC18A1, UMOD, CCNB2, PGF, KLF3-AS1, ATP11A, ACP3, GNMT, CLCN5, MIA2, DNAJC22, CAMK2N1, EPS15L1, SLC22A2, RNF128,
CPN1, GPR22, ST3GAL6, TNFRSF10C, FGFR4, CEP63, RNPS1, PPBP, RNASEH2B, POU4F3, MKI67, ZFAND3, C1orf105, EIF2D, HCRTR1, UBA52, MBNL3, KL, CUL5, MAP2K5, POU6F2, EMX1, RCBTB2, SLC26A4, DPYS,
CDH2, EPHX2, ABCA11P, ENTREP2, SLITRK3, EIF2B2, KCNJ15, CPAP, WBP4, INS, DGKI, ABRAXAS2, ADH6, KLK15, GPC5, UQCRB, HS3ST3B1, TCTA, PIN4, TOP1, AP3M2, MOCS2, TIMP3, UTF1, SNHG14,
GCNT4, RPP40, TIE1, PLA2G1B, ZBTB7C, ZNF442, ZXDB, ZNF350, MAG, RAD51B, ZNF444, MTUS2, ETNK2, GPR4, THPO, PPARGC1A, TACR1, CYP4A11, JPH3, LRRC17, ZNF140, LOC100130331, IGLL1, SLC4A1, ADAM3A,
DDT, F10, PFKM, MCF2, PTDSS2, CYP7A1, ZNF85, ADRB1, ARIH1, FXYD7, TDRD3, POLH, MAB21L4, RGS4, NPAS1, TMED3, TMPRSS11E, SH3TC1, EVI5, CISH, GRAP2, RADX, LDLRAD4, PARPBP, FXN,
LXN, BMP10, MRPL57, FAM131B, TIMM10, TRO, SNX29P2, TMEM33, DDX4, ZCCHC4, SLC26A1, ZNF189, RHCG, SLC25A6, BTBD1, COPS7A, IZUMO4, SYPL1, GTF2F1, TERT, LPAL2, PBRM1, SLCO5A1, CSDC2, SLC22A8,
GIPC2, GABRA3, ANKRD46, MTF2, SEMA3D, FBXO28, SCAND1, MYO16, TEX13A, HS3ST3A1, MRPL46, F7, CHAF1A, FRMPD4, AP5S1, POMT1, ARSL, ADGB, CNTN1, BLM, HES2, AKAP6, LARS2, MSRB1, BFSP2,
ZFP36L1, TRIM8, APOC2, DYSF, CD1D, SLC1A1

Decreased expression (298):
TPBG, NIT1, VSIG4, PHACTR4, PCDHB1, GMPS, C1QA, VEGFD, PSMB1, FMO2, THBS3, EIF3I, UBXN7, ADAT1, ADCY3, ADAMTSL4, MAGEA3, DLX5, SLC25A24, KLHDC2, C1QB, ALAS1, SMPD3, NUDC, PSMD5,
MARCO, UPK1B, ZBTB24, TMEM120B, PPID, TMEM50A, ANKMY1, CST5, ELF5, HLA-DRB6, GPRIN2, HPGD, EFS, RAMP3, NUP88, TPK1, ARHGEF5, LRRC8B, CDC42SE1, F8, DENND6B, DUSP2, RND3, FKBP9, STAT3,
NCBP2, SPANXD, MAP3K6, H6PD, YWHAB, MRPS30, BCL6, TSPO, SLC2A6, TRIM45, HRH3, REV3L, KRT19, HLA-DMA, CELF3, KRTAP5-8, PTPRU, RUNX3, PORCN, SEMA6D, CDK16, KALRN, STAT6, DHTKD1, TMEM231,
SOHLH2, GBP2, PREP, TP53I11, RNF24, GPR12, ROPN1B, CTAGE9, STAT5A, HCCS, TCN2, PRSS53, ACKR1, GGT5, LAMA1, NEK11, SRGN, SNTA1, VPS26A, CCDC71, CNR1, C1R, MDK, SLC1A6, UPF3B,
TPPP3, CFAP45, AQP5, UBE3B, NCK2, MRPL49, FBXW4, PLPP2, NFKB2, ZNF587, MYO1C, HOXC11, KRT17, RNF39, ULBP1, CHRDL1, PSMB4, CFH, PIM1, PDE1B, CEACAM4, PDE4C, PNISR, SRSF4, KPNA6,
ADARB1, CCL8, RHOF, MAGEA11, ZNF75D, CTSC, TCTN1, NDUFV2, KDSR, DIP2A, SEC24B, PODNL1, CD8B, SETBP1, GABRE, PRAME, PMP22, CT55, ZNF562, IFT22, PDK3, LPCAT3, SDHB, SOD2, ESR2,
ZNF232, DPY19L1P1, ARHGAP45, DNAI7, SYT2, CRTC1, SLC35E2B, TNFSF13, CCKAR, FAT1, MS4A4A, CFAP74, CLDN7, CBLN1, RBM4, MCUR1, FBLN1, VGLL1, SLC22A5, FLVCR2, HMGCS2, WWOX, ALPL, EFHC1, CA11,
AHR, ELN, PTGER4, CFD, TAC3, EPCAM, SDC3, NCALD, ZNF611, SPIN2A, RPAP2, YWHAZ, NHLH1, TFAP2C, NOVA1, TPD52L1, GOLM1, MAP2K7, ICAM1, TRPS1, SETX, LGI2, PAFAH1B1, TYMP, MAPK9,
TPCN1, KLHL29, FAM131A, CNKSR1, GAGE1, TFE3, EIF1B, RFX3, TNXB, S100A4, SEL1L3, CTLA4, MAGEA12, SOX10, DUSP12, CFLAR, FIG4, TAB2, OSMR, BATF, ITGA10, ACSL1, SDHAP1, MDN1, WIF1,
TMEM248, CD209, CACNB2, APOBEC1, HCP5, PGRMC1, RARRES1, NAA11, RASA4, AP1M2, TARS2, GDF5, PBX1, HS2ST1, MMP19, LRIG2, C6orf15, SLC35E1, DRC9, CCS, LYVE1, AQP1, ADAMTS3, HDDC2, SLC5A7,
UBE2A, HIP1, RIMS2, THAP9-AS1, NCOA3, TXNL4B, TSHZ2, YTHDF2, TNFAIP2, MEOX1, AVPR2, SPTBN4, CLK2, PIGL, LMNA, IL10, PTPN7, HLA-C, BMP5, HOXB2, ACKR5, GPR137, SLPI, UNC93B1, RTL8A,
ATXN8OS, HTATSF1, SCD, GDPD2, SVEP1, ELOVL5, TCIRG1, PLA2G4A, C1S, CELF1, JAG2, CYP26B1, GPNMB, EFNB3, CIDEC, TEAD3, CORO2A, PTPN2, GRIA1, KHDC4, ASCC3, HSD17B7, USP21
